dimethyloxalylglycine
Homo sapiens, DSigDB

Evidence: expression signature from Connectivity Map microarrays

Down in PC3 cells (15):
DKK1, PLPP3, CCN1, CSNK1D, PLAU, RUFY3, MAT2A, CYP1B1, HOXA9, DUSP4, G0S2, SLC20A1, HOXA10-HOXA9, MIR196B, ADRB2

Up in PC3 cells (48):
FBXO16 HK2 MXI1 ITPR1 SAP30 BNIP3L HILPDA ANGPTL4 NDRG1 STC1 FBXO42 INSIG2 P4HA2 VEGFA GRB10 VLDLR FAM162A ENO2 WSB1 STC2 KLF4 KDM3A PFKFB3 DUSP1 PLOD2
ZBTB1 PTX3 CXCR4 EGLN1 DEPP1 PNRC1 FAM13A PLAGL1 DDIT4 GLRX MAFF DUSP6 BHLHE40 CLEC2B ADM PLIN2 ZNF395 SLC2A1 PDK1 BNIP3 RASSF2 GPRC5A CCNG2
